# BORCS7

Organism: Homo sapiens
Source: Harmonizome dataset CM4AI KOLF21J CRISPRi Gene Perturbation Atlas
Set type: gene perturbation
Association: gene-gene perturbation associations by differential expression of gene A following perturbation of gene B
Measurement: gene expression by RNA-seq

BLOC-1 related complex subunit 7 (NCBI Entrez Gene Database, 119032)

Increased expression (233):
CLEC6A, RTN4RL1, NCR3LG1, P2RX1, CRYGB, TRPA1, ADAD2, KCNC2, SYT15, EMILIN1, KCNE2, SP140, IGFL3, SLC5A10, GJA4, GBX1, IL17D, CSP2, LPA, SYT5, TYROBP, ADGRA1, SCIN, GIMAP4, SLC39A5,
CCNB3, FAM90A1, WT1, KCNJ8, KCNJ9, GDNF, PAX2, BMP8B, MEI1, ARSI, BHLHE40, PTGER1, GPAT2, SPAG8, LHX1, LEP, CCDC87, PRSS21, NFE2, DCST1, ITIH2, RNF39, LCN12, UBA7, SLC28A2,
PLK5, TBATA, SHE, LONRF3, SPACA5, PASD1, PCDHGB3, LRRC8C-DT, ASB4, WNT16, PCP4L1, SPATA22, KHDC1L, VSIG8, SPDYE8, KL, MUSTN1, SPRR2G, AANAT, LOC124903233, IQCN, ARMH2, SPATA46, TMEM275, ODAD1,
AVPR1A, LTB4R2, IL16, GPR84, PGA5, FER1L6, CD6, CTRL, DUXA, ULBP1, SPINK4, NANOS2, TEX13B, TMEM229A, OR5H2, PCDHB10, TSPO2, SBSN, S100G, EXOC3L1, MYH13, TACSTD2, CALCA, PTGDR2, PON1,
CLRN1, CER1, NPPA, SLC22A24, PCDHGB5, CNGB3, THBD, SLC40A1, MFSD6L, OR3A1, PATE4, ABCB1, MESP1, SULT2B1, DHH, EBF3, CXCR6, BTNL9, NANOGNB, SV2C, CYP1A1, POF1B, C18orf63, CALHM2, SPATA4,
MRLN, SLC52A1, APOC2, EMP1, GPR50, TRHR, ZMYND10, TSKS, SERPINB7, GPRC6A, TTC22, TEX29, TGM3, TGM6, MSANTD1, ANXA1, NPM2, SHBG, SEZ6L, ICAM5, TMEM86B, FAIM2, PATE2, ZNF679, CRHBP,
BATF2, MAPK11, LY9, ANKRD33, MOBP, NYX, SLA, MYADML2, NBPF20, PPEF2, ALDH1A2, GABRA2, ITM2C, TRIM17, SOX5, SOX8, DCHS2, MRM3, LONP2, MEF2B, SMARCC1, EFNA5, MAT1A, HAGHL, SULF2,
FTH1, F3, MPC1, CMTM6, MME, PTGIS, TFF3, DNAH8, CCNK, CCNP, RHOXF2, ANKRD18A, NINJ1, GJB7, SCD, HMGN3, NPSR1, C19orf73, C17orf100, PCDHA5, NLRC5, F10, PABIR2, SEMA3G, TNFRSF8,
SALL1, TUBA1B, DDHD1, FMN2, SRRT, PAGR1, C22orf15, ALX1, PCYT1A, INSIG1, KIF5A, RGS5, BTBD6, SHMT1, HCN4, NARS1, PRPS2, PPARGC1B, BBLN, DHRS1, ELAC2, GPHN, IRF6, SOX9, SEMA6B,
BMPR1A, FABP3, VDAC2, CDR2L, UGDH, BAG1, MRC2, CXCL5

Decreased expression (158):
KANK4, SPN, CFAP70, ATP8B4, SGSH, NOTO, HHAT, FAM86B2, TNFSF13, FAM43A, C3orf80, TRIM77, SLC23A1, CLIC2, NGF, DCST2, ABHD1, RNF213, CBR3, HAVCR2, EIF3CL, TMEM176A, STKLD1, ASB14, MYL5,
SCN2A, AK9, ETNPPL, CXCR5, ANKRD63, CFAP157, OTOF, HLA-DOB, GDPD4, LIME1, CRIP1, ERFE, CTSO, TMEM272, LAIR1, NLRP14, C1orf146, ACSS1, CA9, PNLIPRP2, F12, ALX3, ZNF750, LRRC17, RELT,
KRABD3, USP22, KIF1C, ARF1, LTAP1, SIT1, ZSCAN31, MYLIP, NBPF15, C14orf39, NPIPB4, KBTBD2, ACAD10, SLC41A3, RTCB, ETV6, DOCK1, CCDC88A, MYDGF, STX5, SLC22A17, HPN, FDX2, KIAA2012, RSPH9,
C1QTNF3, ULBP3, KCTD11, TMEM154, PON3, AP1B1, MFN2, GTF2H2C, ASPHD1, TRMT2B, CDH1, RBP5, IL18BP, NOS3, OTUB2, SYT3, YEATS4, CEMIP2, AAMDC, VPS51, GAMT, ELAVL3, GLIPR1L1, TIGD6, TRIL,
DHFR2, SCUBE2, KALRN, TCF19, RTN2, MYOF, EIF2AK1, FAM199X, BORCS7, RCAN3, LINS1, ILF3, MADD, SNX32, FAM227B, ESS2, CHN1, POLR3F, APAF1, MDM4, VAPB, DDB1, IL1RAPL1, DNAJC25, JRKL,
MEA1, ME2, SPDYE2, SLC22A4, HDAC6, ADA2, GABPB1, GTPBP2, DNAH3, TSLIG1, DHFR, ZMYND11, E2F6, GPX1, MAP6D1, MISFA, TYRO3, MICU3, LRRFIP2, DDX60, ABCA7, ERP44, RHBDD3, TIMM21, L3MBTL4,
SHPRH, COX14, SMN2, H3C10, MAP2K2, AIFM1, CHD8, OSBPL9
